Set: (S)-Zopiclone
Species: Homo sapiens
Database: Enrichr library Proteomics Drug Atlas 2023
Set type: proteins whose abundance changes after treatment with a compound
Resource: https://www.nature.com/articles/s41587-022-01539-0

Up-regulated or higher (143):
ACSL6 ACTBL2 ACTN4 ADGRF1 ADGRV1 ANP32A AP5M1 ATXN7L2 AXIN2 AZIN1 BANF1 BBS4 BOK CALM2 CAVIN2 CCM2 CDC25B CEPT1 CHRNA5 CLCN7 COA5 COPRS COPS8 COPZ1 CYC1
DDTL DKK1 DMAC2L DNAH5 DNAH9 DTD2 DUOX1 DUSP5 DXO DYNLL1 E2F4 EIF1AY ELOC ENDOV EYS FBXO44 FBXW8 FCHO1 FGD6 FPGS GINS4 GLRX2 GMCL2 HACD2 HAUS1
HNRNPA1 HSPA1L ICA1L IFI30 IFT70B IRF7 JPT1 KCNK1 LRP11 LRRK2 LSM3 LYST MAD2L2 MAN2C1 MARK4 MAT1A MDP1 MFSD6 MIEN1 MKNK1 MPV17 MTHFR MYL6 MYO9A NDRG2
NFIX NKAPD1 NLRC3 NME6 NOP10 NPHP3 NQO1 NRM PARP8 PCGF5 PCGF6 PDE5A PEX7 PIGL POLE4 POLR2H PPIE PRRG1 R3HCC1L RABGGTB RBM47 RELL1 REXO5 RFLNB RGL2
RNASEH1 RNF5 RNF8 RPE RPL26L1 RPL30 RPL36A RPL37A RPLP1 RPLP2 SDHB SLC6A8 SMAP1 SMIM12 SP100 SPC24 STARD13 SUMO1 TAPT1 TECR TIMM13 TMBIM6 TNKS TPM4 TRAPPC2L
TTC31 TWSG1 UBE2C UBE2G2 UBQLN2 UCK1 VWA5B2 ZCRB1 ZFP1 ZFYVE9 ZMAT2 ZMIZ2 ZNF185 ZNF337 ZNF513 ZNF584 ZNF696 ZNF770

Down-regulated or lower (145):
ACSM3 ACTN3 ADCK5 ALG13 ANKRD44 APOB ARHGEF17 ARHGEF3 ARHGEF4 ATE1 ATP6V0A1 ATP7B ATP8B1 BAK1 BLOC1S5 BPTF C2CD4C CA8 CAV2 CBR1 CCN3 CD63 CD82 CDPF1 CKM
COBL COL6A6 COMMD5 CR2 CREBZF DCDC1 DEGS1 DMD DNPH1 DST DUS4L EFCAB7 FAM110C FBRSL1 FKRP GPRASP2 GRAMD2B GUCD1 HFE HPCAL4 HSPA8 ICOSLG IGFBP5 IL10RB IL6ST
JAGN1 JRKL JUN KANSL1 KLHDC10 KMT2B KMT2C LRRC45 MATR3 MCRIP1 MED30 MEGF8 MRNIP MSANTD3 MTIF3 MYBPC1 MYL9 NDFIP1 NR1D2 NRP1 NRXN3 OSCP1 PAH PBX3 PDCD5
PDGFA PFN2 PIP PIP4P1 POLH PPP1R3D PRSS23 PTGES PTPRB PXN PYGM QPCTL R3HDM2 RAD52 RBL2 RBM42 RNF13 RNF149 RNF166 RNF167 RNF19B RPL26 RYK SAMD4A SAMD8
SARDH SBNO2 SCAND1 SEMA3C SGCB SLC25A44 SLC39A3 SLC66A2 SNRPG SPINT2 SPRED2 ST3GAL1 STON2 SYNE1 TACSTD2 TAF4B TEC TM7SF2 TMEM51 TNFRSF10B TNFRSF10D TNFRSF12A TOR1AIP2 TPBG TSPAN3
TTC9C TTLL4 TUBAL3 TYRO3 VSIR WDR19 WDR20 YIF1A ZBTB17 ZBTB44 ZC3H10 ZDHHC18 ZDHHC2 ZFPM1 ZMAT5 ZNF367 ZNF581 ZNF624 ZNF700 ZNF776
